Cloxacillin (sodium)_LOX-IMVI
Homo sapiens, Harmonizome dataset Tahoe Therapeutics Tahoe 100M Perturbation Atlas

Cloxacillin (sodium) perturbation in LOX-IMVI cell line (Tahoe Therapeutics)

Set type: drug perturbation
Association: gene-drug perturbation associations by differential expression of gene following drug perturbation
Measurement: gene expression by RNA-seq

Increased expression (100):
- DTNA (dystrobrevin alpha)
- RPS6 (ribosomal protein S6)
- RUNX1 (RUNX family transcription factor 1)
- ERRFI1 (ERBB receptor feedback inhibitor 1)
- PBX3 (PBX homeobox 3)
- PLOD2 (procollagen-lysine,2-oxoglutarate 5-dioxygenase 2)
- TEAD1 (TEA domain transcription factor 1)
- SLC2A3 (solute carrier family 2 member 3)
- P4HA1 (prolyl 4-hydroxylase subunit alpha 1)
- GAPDH (glyceraldehyde-3-phosphate dehydrogenase)
- CXCL8 (C-X-C motif chemokine ligand 8)
- EXT1 (exostosin glycosyltransferase 1)
- EEF1A1 (eukaryotic translation elongation factor 1 alpha 1)
- USP34 (ubiquitin specific peptidase 34)
- TXNIP (thioredoxin interacting protein)
- SAMD4A (sterile alpha motif domain containing 4A)
- HIVEP2 (HIVEP zinc finger 2)
- PPP1R15A (protein phosphatase 1 regulatory subunit 15A)
- ABL2 (ABL proto-oncogene 2, non-receptor tyrosine kinase)
- KDM3A (lysine demethylase 3A)
- JMJD1C (jumonji domain containing 1C)
- MYO10 (myosin X)
- PRKCE (protein kinase C epsilon)
- EEF2 (eukaryotic translation elongation factor 2)
- MACF1 (microtubule actin crosslinking factor 1)
- DST (dystonin)
- ERO1A (endoplasmic reticulum oxidoreductase 1 alpha)
- PABPC1 (poly(A) binding protein cytoplasmic 1)
- PTK2 (protein tyrosine kinase 2)
- PRKG1 (protein kinase cGMP-dependent 1)
- HSP90B1 (heat shock protein 90 beta family member 1)
- KTN1 (kinectin 1)
- PGK1 (phosphoglycerate kinase 1)
- EPB41L2 (erythrocyte membrane protein band 4.1 like 2)
- EFNA5 (ephrin A5)
- MGAT5 (alpha-1,6-mannosylglycoprotein 6-beta-N-acetylglucosaminyltransferase)
- PPP3CA (protein phosphatase 3 catalytic subunit alpha)
- UBA6 (ubiquitin like modifier activating enzyme 6)
- ZEB1 (zinc finger E-box binding homeobox 1)
- PICALM (phosphatidylinositol binding clathrin assembly protein)
- EIF1 (eukaryotic translation initiation factor 1)
- KDM2A (lysine demethylase 2A)
- ASPH (aspartate beta-hydroxylase)
- RND3 (Rho family GTPase 3)
- CALD1 (caldesmon 1)
- OGT (O-linked N-acetylglucosamine (GlcNAc) transferase)
- NUP58 (nucleoporin 58)
- SPAG9 (sperm associated antigen 9)
- ZSWIM6 (zinc finger SWIM-type containing 6)
- BRD2 (bromodomain containing 2)
- WDR45B (WD repeat domain 45B)
- TTC3 (tetratricopeptide repeat domain 3)
- NGLY1 (N-glycanase 1)
- CRIM1 (cysteine rich transmembrane BMP regulator 1)
- IGF2BP2 (insulin like growth factor 2 mRNA binding protein 2)
- JUN (Jun proto-oncogene, AP-1 transcription factor subunit)
- APLP2 (amyloid beta precursor like protein 2)
- MSN (moesin)
- BNIP3 (BCL2 interacting protein 3)
- ARHGAP32 (Rho GTPase activating protein 32)
- DOCK4 (dedicator of cytokinesis 4)
- FMNL2 (formin like 2)
- ZNF638 (zinc finger protein 638)
- DENR (density regulated re-initiation and release factor)
- MXI1 (MAX interactor 1, dimerization protein)
- HSPA8 (heat shock protein family A (Hsp70) member 8)
- MAP2K1 (mitogen-activated protein kinase kinase 1)
- PSMD14 (proteasome 26S subunit, non-ATPase 14)
- DSCAM (DS cell adhesion molecule)
- EGLN1 (egl-9 family hypoxia inducible factor 1)
- CORO1C (coronin 1C)
- PHACTR1 (phosphatase and actin regulator 1)
- ASAP1 (ArfGAP with SH3 domain, ankyrin repeat and PH domain 1)
- SPATS2L (spermatogenesis associated serine rich 2 like)
- MYH9 (myosin heavy chain 9)
- HOOK2 (hook microtubule tethering protein 2)
- ADAM9 (ADAM metallopeptidase domain 9)
- MAPKAP1 (MAPK associated protein 1)
- ANK3 (ankyrin 3)
- RLF (RLF zinc finger)
- ATF3 (activating transcription factor 3)
- ELL2 (elongation factor for RNA polymerase II 2)
- TRIO (trio Rho guanine nucleotide exchange factor)
- ARHGAP21 (Rho GTPase activating protein 21)
- ESYT2 (extended synaptotagmin 2)
- GPHN (gephyrin)
- RPLP1 (ribosomal protein lateral stalk subunit P1)
- PKM (pyruvate kinase M1/2)
- SMAP1 (small ArfGAP 1)
- PPFIA1 (PPFI scaffold protein A1)
- P4HB (prolyl 4-hydroxylase subunit beta)
- IRS2 (insulin receptor substrate 2)
- EIF4B (eukaryotic translation initiation factor 4B)
- JARID2 (jumonji and AT-rich interaction domain containing 2)
- RPL4 (ribosomal protein L4)
- OSBPL8 (oxysterol binding protein like 8)
- C2CD2 (C2 calcium dependent domain containing 2)
- SRRM2 (serine/arginine repetitive matrix 2)
- CD109 (CD109 molecule)
- NBAS (NBAS subunit of NRZ tethering complex)

Decreased expression (100):
VCL PTCHD4 PDE4D GPC6 HSP90AA1 TOP2A TMSB10 RTN4 ALCAM NUCKS1 OSMR RPL23 TPT1 RPS24 ERBIN MAP4K4 HAS2 SMAD3 HMGA1 NLGN1 SMURF2 DDAH1 BRIP1 CD44 HNRNPA2B1
KLF7 PCDH11X MARCKS RAD21 GNAS SMC4 ETV6 IFI16 RPLP0 RIGI RBMS1 STK17A HMGB1 FN1 EGFR KLF6 PHF3 ZNF217 STC1 GBE1 MYOF TNNC1 MBD5 TUBB MDM2
NT5E NRP2 ZBTB20 AKAP12 PFN1 TPX2 YWHAB CAV1 RPS21 PLCB1 CENPE PRSS23 SAMD3 DCBLD2 NPC1 TPI1 RAD51B RFX8 SOD2 DDX5 CDC42BPA GLMN LOXL2 ASPM ARL6IP1
PTMA ARPC2 TRPS1 TUBB6 ZMYND8 CSNK1A1 VPS13B PCNX4 RNF213 BMAL2 KDM5A SON CBX3 ITGA3 ACTN1 HMGA2 FNDC3B PMP22 AEBP2 INHBA NAV1 ANKRD28 CAPNS1 ZNF804A ZNF207
